Gene set: Acefylline
Species: Homo sapiens
Database: Enrichr library LINCS L1000 Chem Pert Consensus Sigs
Set type: genes differentially expressed after treatment with a drug or compound
Resource: https://maayanlab.cloud/sigcom-lincs/#/Download

Up-regulated or higher (246):
AADAC, ABCB4, ABCB6, ABCC3, ABHD6, ACKR1, ACTR10, ADGRG2, ADH1A, ADH1B, ADIRF, AKR1C2, ALCAM, ALDH1A3, ALDH2, ALDH3A1, ANG, ANXA1, ANXA2, ANXA3, AOPEP, AOX1, AP3S1, APCS, APOC1,
AQP9, ARG1, AZGP1, BASP1, BCHE, BID, BLNK, C5, C6, C7, C8A, C8B, C9, CAPG, CAPN2, CAV1, CAV2, CCL21, CCN1, CCNB1, CD52, CD59, CD81, CD9, CDKN3,
CEACAM6, CES1, CFAP20, CFD, CFH, CFHR2, CFHR4, CFHR5, CHIT1, CHRDL1, CHST15, CKS1B, CLMN, CLU, COL1A1, CP, CRIP1, CRIP2, CRP, CSGALNACT1, CST6, CSTA, CTBP2, CXCL12, CYB561,
CYB5A, CYCS, CYP1A2, CYP1B1, CYP26B1, CYP2A6, CYP2C8, CYP2E1, CYP3A4, CYP4F3, DCLRE1C, DDAH2, DES, EBP, ECHDC3, EGR1, EIF1AY, ESD, EZR, F5, F7, F9, FADS2, FCN1, FGA,
FGB, FGF13, FGG, FGL1, FMO3, FPGS, FXYD1, FXYD5, G0S2, G3BP1, GALNT7, GC, GEM, GHR, GPX3, GRB14, GSTZ1, GYS2, HBB, HGD, HMGB3, HP, HPR, HSD11B1, HSD17B6,
HSPA14, ID4, IDI1, IGF1, IGFBP5, IL15, ITIH1, KLF6, KLHDC2, KMO, KRT15, KRT19, KRT7, KRT81, LBP, LECT2, LEPR, LTBP2, LTF, MAP1LC3B, MAPK1IP1L, MBL2, MDFIC, MGP, MNAT1,
MPDZ, MPHOSPH8, MRPL57, MSMB, MSMO1, MT1F, MT1M, MT1X, MTDH, NAT1, NCAM1, NEBL, NEFH, NME4, NPY, NPY1R, NR0B1, NR2F2, NUDT9, OAT, ODC1, ORM1, PAGE4, PAK1IP1, PAX8,
PCK1, PCP4, PCTP, PDSS1, PDZK1, PHYH, PID1, PLEK2, PLN, PLP2, POLR2K, PON1, PON3, PPM1A, PPP3CA, PROS1, PRPF18, PSMD14, PUF60, PWP1, RAMP1, RARRES1, RBP4, RFC3, RFC5,
RIDA, RPP38, S100A10, S100A8, S100P, SAR1B, SCEL, SCUBE2, SDS, SELENOT, SEPHS1, SHB, SKP1, SLC10A1, SLC38A6, SLC43A3, SORBS1, SORBS3, SORD, SPP2, STEAP1, STEAP3, SVIL, SYT1, TGFBI,
THBD, TIMP4, TM4SF4, TM7SF2, TMEM100, TMSB15A, TMX4, TOX3, TSPAN13, TSPYL5, UCHL1, UGT2B4, VTN, WAC, WASHC4, YME1L1, ZFPM2, ZNF239, ZNF532, ZNF586, ZNF706

Down-regulated or lower (247):
PTPRN2, RGS4, P3H2, WASHC5, PCSK1N, RNASET2, SOCS1, EPB41L2, FEZ1, AFP, MX2, ACSL4, NID1, CXCL8, HDAC6, SLC7A1, MAST4, COL9A2, FAP, SLC2A3, JMJD6, NCALD, GSTM3, EEF2, CD27,
SERPINA1, INSR, SCAND1, DENND1B, BSG, VEGFA, PIGR, LIMA1, IL13RA2, SCAMP4, BEX1, AZU1, ASNS, TOB1, ASRGL1, PLEKHB1, PLK2, PTP4A2, TENT5A, RNF19B, LAMC1, COL4A5, MXRA5, PTGS2, PDZK1IP1,
TNFAIP6, NCK1, MAP2K2, A2M, ELP4, MMP3, PKM, GNAS, EVI2A, SLC35D2, SHOX2, TAX1BP1, HOXD1, CD74, GSN, FOSL2, TNIP1, CA2, PEG3, ZNF512B, ATP2A2, SELENOP, CALR, FABP7, FASTKD5,
DPYD, TACC1, SLC39A8, ENPP2, SLA, SCGB1D2, EIF3F, MYO6, TPSAB1, SOBP, NDRG1, NTRK2, GASK1B, PCOLCE, NDP, HSPA1A, REV3L, NSF, PPFIBP2, TOX, STX3, SOWAHC, FOLR1, ASS1, SLC1A3,
ZNF106, CHAC1, PAX6, LHFPL2, CHI3L2, DOK5, TMED3, BCL2L2, ABL1, GSTT1, PLIN3, ALOX5AP, RIPOR2, ZFP36L2, SCG2, IFITM3, FRY, TMT1A, AKR7A2, TCEAL9, EIF1AX, CXCL9, MECOM, PLAT, MAP7,
GTPBP8, CCNB2, MBP, AIM2, HPGD, ADM, SNX7, CHGA, CA12, GPC3, IL1RAP, GBE1, IFRD1, IDO1, GBP1, BTBD3, PCSK1, EDN3, TATDN2, AREG, CHGB, GJA1, PRR7, SCGB2A1, AVL9,
LOX, GIMAP4, ITPKB, ZCCHC2, CBLB, COL11A1, C1QA, MED1, TIMP3, CLCA4, CLEC2B, MYH14, TNFSF4, HSD17B2, PDGFRA, RNASE1, PIP4K2B, GOLGA8H, PHACTR2, STC2, BMP2, CD55, KAZN, SEZ6L2, CRABP2,
SETD5, SPINK1, GRIA2, DLC1, CASP10, RASGRP1, CGA, COL5A2, STXBP2, ANK2, COL4A6, LGALS3BP, USP48, PRUNE2, DYNC1LI2, HMG20B, GCG, MAOA, RHOBTB3, SAMSN1, APOL1, ZNF83, MYLIP, SST, RASSF2,
LRRC8D, FCGBP, HK2, MMP1, JAG1, EGFL6, FST, CXCL14, SYNJ2, LAMP2, PTPRA, FOXF2, MFAP2, SERPINI1, RTN2, CCL20, AHCYL2, TPSB2, ZEB1, PTX3, SCG5, ACKR3, GBP2, OAZ1, SLC6A8,
CX3CR1, ITPRID2, TLR4, POU2AF1, ADAM12, STK39, HLA-C, RASGRP3, LAMB1, DHRS2, IL32, PRKACB, PADI2, ABLIM1, SLC7A8, DLK1, FNDC3B, ATXN1, CXCL11, NDFIP1, SNX10, RCAN2
